Set: Ticrynafen-570 mg/kg in CMC-Rat-Liver-5d
Species: Rattus norvegicus
Database: Enrichr library DrugMatrix
Set type: genes differentially expressed in rat or human cells and tissues after a compound
Resource: https://ntp.niehs.nih.gov/drugmatrix/

Up-regulated or higher (303):
Aadac Abcb11 Abcb6 Abcc2 Acaa1b Acadl Acads Acat1 Acox2 Acsl4 Adh4 Afg3l2 Agxt2 Ahcy Aifm1 Ak3 Akr1a1 Akr1c14 Akr1d1 Akr7a3 Ang Aox1 Apcs Apoa1 Apoa2
Apoa5 Apoe Arf5 Asgr2 Asns Atp5f1c Atp5f1d Atp5pb Azgp1 Babam2 Bckdhb Bri3 Bsg Btf3 C1qbp C3 C4bpa C4bpb Ca3 Ca5a Calm2 Calm3 Cavin3 Cbr4 Ccs
Ccz1 Cdo1 Cdv3l1 Cebpa Ces1c Cfi Churc1 Cib1 Cib2 Cideb Cldn3 Cnn3 Commd5 Copb2 Cope Copz1 Cox7b Cp Cpn1 Creg1 Csad Cstb Ctdsp1 Cul3 Cxcl1
Cxcl10 Cxcl11 Cxxc5 Cyb5a Cyp2c6 Cyp2e1 Cyp51 Ddc Decr1 Dgat2 Dhrs1 Dio1 Dnajb9 Dnpep Dohh Dpyd Ebpl Echs1 Eef1b2 Eef2 Eif2s1 Eif3g Eif3h Eif4ebp1 Emc3
Enpp2 Epcam Ephx1 Ephx2 Erlin1 Ethe1 Faap24 Fabp7 Fads1 Fads2 Fahd1 Fbp1 Fgb Fgf2 Fmo1 Fmo3 Fmo5 Ftcd Furin Fzd5 Gadd45gip1 Gamt Gars1 Gch1 Gckr
Gclm Gdf15 Gk Glyatl2 Gmppa Gne Grhpr Gsta2 Gstm1 Gsta3 Gstt1 Gstt3 Gtf2b Haao Hacl1 Herpud1 Hnrnpk Hoga1 Hp Hpn Hprt1 Hsd17b2 Hsd3b7 Hspb3 Iah1 Ibsp
Il1rap Il6r Ilk Ip6k1 Irf1 Irf7 Jade1 Khk Klf15 Klf9 Klkb1 Lage3 Lamtor2 Lars1 Ldhd Lgals3bp Lgals8 LOC679725 Lrpprc Lyplal1 Macrod1 Maob Mat1a Mgat1 Mgat2
Mlycd Mrpl9 Mst1 Mtarc1 Mtarc2 Naxd Ndufa10l1 Ndufb8 Nipsnap3a Nit1 Nlrp6 Nme1 Nme2 Npepl1 Nr0b2 Nr1i2 Nt5e Ntmt1 Nubp1 Nudt4 Nupr1 Orm1 Otc P4hb Pbld1
Pccb Pcsk6 Pfdn1 Pfdn5 Pfkfb1 Pgap2 Pgrmc1 Phpt1 Pitpnb Pklr Plac8 Plec Pmpca Polg2 Polr2i Pon1 Ppm1a Prdx2 Prdx4 Proc Prodh2 Psat1 Psma6 Psme2 Ptgis
Ptgr1 Rab11a Rack1 Reep6 Retreg1 RGD1561181 RGD1564906 Rida Rmnd5a Rnase4 Rnf128 Rnf139 Rnpep Rpl10 Rpl10a Rpl12 Rpl29 Rpl32 Rpl39 Rpl6 Rps11 Rps15 Rps3a Rps6 Rpsa
S100a9 Scarb1 Sdc2 Sds Sec11a Selenbp1 Selenof Selenow Sephs1 Serpina10 Serpina3c Serpina3m Serpina3n Serpina7 Sert1 Slc10a1 Slc22a1 Slc25a10 Slc25a33 Slc27a2 Slc37a4 Slc40a1 Slc6a13 Smad5 Sod1
Stap2 Stradb Swi5 Taldo1 Thnsl2 Tmem176a Tmem205 Tpsb2 Tpt1 Trap1 Tst Txn1 Tyrobp Ugp2 UGT1A6 Ugt2b15 Ung Usp3 Vdac2 Vkorc1 Vps29 Wbp1l Wdr18 Xylb Yars1
Zeb1 Zfand6

Down-regulated or lower (297):
Bkgd, Atp5mc3, Cept1, Fcgrt, Tmem97, Acadm, Tat, Creld2, Shfl, Adamts1, Tmem50a, Tns1, Gck, Cdh17, Slc39a4, Thap3, Tmbim6, Cdc50a, Slc16a1, Stard7, Lamp2, Manf, Btg2, Ctsl, Tfrc,
Lrp1, Lgalsl, Adi1, Plk2, Ccdc47, Bmal1, Mrps33, Clec4f, Pgap6, Mbl1, Fetub, Slc19a2, Kdelr2, Ssna1, Agpat2, Clp1, Ammecr1l, Map2k5, Acsl1, Pck1, Alas2, Avpr1a, Son, Jchain, LOC685548,
Srd5a1, Ghdc, Cops9, Cpq, Phb2, Pemt, Tgoln2, Rps17, Serpind1, Mgat3, Clpx, Sc5d, Vps51, Hsd17b6, LOC120101643, Tmem256, Snw1, Ppp1r3c, Adtrp, Coa5, Tubb4b, Chka, Cisd3, Hspa8, Sorbs1,
Reln, Nrep, Tor1a, Slco2b1, Slc34a2, Pdia4, RGD1565157, Ehhadh, Pah, Chtopl1, As3mt, Mgat4b, Cyp2c22, Ttn, Bzw1, Psmd4, Vdac3, Ehd1, Pabir1, Smim14, Chkb, Comt, Secisbp2l, Crot, Mrps5,
Hao2, Ltbp4, Cyp1a2, Sult1a1, Sult1e1, Txnip, Luc7l2, Ugdh, RGD1565889, Gchfr, Pcbp1, Ppp2ca, Etfb, Gc, Tmed9, Atp5mf, Rcbtb2, Atp6ap2, Hspa5, Snx3, Slc22a7, Ankrd13c, Retsat, Pttg1ip, Ccl6,
Tmed7, Spp2, Upb1, Cth, Prph, Emc10, Isca2, Cxcl12, Tmem14c, Atf3, Acp2, Igfbp3, Tmem150a, Psmb4, Cbs, H1f0, Acss2, Osgin1, Itpa, Prodh1, Icam1, Cyp2f4, Msrb1, Pon2, Pmvk,
Nlgn2, Ndufa5, Dpp4, Acta2, Fcna, Ppif, Aldh3a2, Psma4, Kynu, Sdhb, Lypla2, Hmgn1, Pgk1, Anapc11, Mgst1, Pecr, Jun, Fez2, Sub1, Esd, Ptprj, Serp1, Cycs, Tacr1, Slc25a25,
Baat, Havcr1, Gsap, Itih4, Atp1b1, Aspg, Col4a1, SULT1C1, Dexi, Kcna2, Acly, Ndufa3, Eif5, Xpc, Ppp4r3a, Sephs2, Pdia5, Psmc2, C9, Nptxr, Mdh2, Cyp2c11, Cpt1a, Helz2, Ldhal1,
Pnp, LOC120102456, Ldha, Rnf8, Dab2ip, Slc39a8, Cyp3a9, Bcas2, Uba2, Vegfa, Depp1, Banf1, Sdf2l1, Uqcrh, Itih3, Csrp1, Tcp1, Gnmt, Dusp11, Sult2a1, Cox5a, Serbp1, Rps20, Adora3, Ttc13,
Hspe1, Cisd1, Enpep, Stac3, Prdx1, Dnase1l3, Marchf6, Med1, Pyroxd2, Adipor2, Notch2, Sumo3, Rarres2, Dusp3, Fth1, Scp2, Ndfip1, Tsc22d1, Glul, Bcap31, Nap1l4, Cpb2, Anp32e, Serping1, Cd302,
HSD3B, Cltc, Cyp3a18, Glod5, Slc25a30, Dstn, Nfe2l2, Echdc2, Popdc2, Lcat, Kat2b, Abhd2, Msmo1, Cops6, Inmt, Acaa2, Adh1c, Sar1b, Lipc, C1qb, Tagln2, Tmem135, Rbis, Pdk4, Ppa1,
Acy1, Urah, Mpnd, Timm13, Phlda3, Cyp3a23-3a1, Pxmp2, G0s2, C1qa, G6pc1, Zfp260, Smagp, Pnrc1, Fasn, Insig2, Fabp1, Papss2, Alb, Mrpl16, Dcxr, Zfp36l1, Selenop
